Gene list: cbp_cpb heterozygous mice_GSE30880_328_mouse_Hippocampus
Species: Mus musculus (genes given as human orthologs)
Database: Harmonizome dataset GEO Signatures of Differentially Expressed Genes for Gene Perturbations
Study: GSE30880
Link: http://www.ncbi.nlm.nih.gov/geo/query/acc.cgi?acc=GSE30880
Set type: gene perturbation
Association: gene-gene associations by differential expression of gene A following perturbation of gene B
Measurement: gene expression by microarray

Increased expression (217):
OTX2, SOSTDC1, OVOL1, B9D1, PTGR3, SELENOT, BMF, INTS5, ADCK1, BSX, NUBPL, TMEM86B, SKIC2, STARD4, HBZ, ABCB10, LHFPL4, NT5C, PCDHB4, TMEM87B, YTHDF3, ASL, BMP6, IGF2, STK38,
ZCCHC14, DCLK1, TMEM59, MRPL48, SACK1D, MINDY4, PPOX, MIS12, USP24, NPHP1, MRPL20, DPT, FCHSD2, HLA-E, CD6, TMEM72, CRB2, CDCA5, TRPV1, OR1L6, AGPAT3, ERCC5, BDKRB1, MON2, SPATA22,
SFRP5, ALAS2, SPATS2, ATOX1, COBLL1, SAYSD1, STXBP2, ZC3HAV1, POU1F1, VWA3B, KL, TPGS2, CEP57, NUP93, CABP5, RANBP3L, HPCA, SLC22A8, TYK2, LVRN, COQ5, HOXB13, SDC1, EEF1G, BDH2,
SLC17A6, NKX1-2, ERAP1, VWF, SLC38A5, SLC4A10, MTHFD2, SLC44A4, TCIRG1, TARDBP, PTGDS, XKR5, TMEM82, LHX3, ITIH3, MSS51, SGCB, MORN1, TMEM117, HMGB4, EOGT, DUOX1, SLC13A4, RMDN2, PRKCD,
ABCB4, UBL3, GPR88, ASB10, LSAMP, NIT2, FOXN1, PON2, ZNF502, ZSCAN21, IQCF5, SLC25A53, GPX8, KBTBD12, R3HDM2, LCN2, MRPL21, ACSM2A, SLC25A30, NDUFA9, SHISA3, HAPLN2, SEPHS1, IL22, SERPINB5,
VTN, XKR9, PRDM13, EIF2AK2, EED, STK11IP, DCHS1, CRHR1, AS3MT, HSD17B10, PRORP, OLFM1, ATXN1L, MTSS1, HCN2, MAGEB5, TUBA1A, MOV10, CDK5RAP1, HSF4, SETD1A, PADI6, NUDT17, H1-6, IL2,
ZNF445, DDO, LBX1, TMTC3, OR7G1, ZIC1, HAUS2, PGS1, TRIM56, CARNS1, PLK3, MTAP, ZC2HC1B, TMEM62, LEPROT, ZSWIM2, ATP1B2, MPP7, EGLN2, RASD1, SLU7, LURAP1, TRPC5OS, MGAT1, ALPI,
PI4K2A, TRMT5, TBC1D10C, UPK3A, TMEM25, TMEM170B, DHDH, MAU2, HTR1D, MRPS24, RO60, TUFT1, GPR75, PDGFD, TTR, MCRS1, CYB561A3, CLIC6, APLF, POLR2I, PNMA1, OR5AC2, NYAP2, UBXN11, A2M,
PHF24, NMU, TRAF2, RNF112, KCNJ13, HEXD, ARAP3, PCDHB3, PPDPF, SLC25A25, PCDHB2, IFT27, TAS2R31, RTL8C, PCDHB5, ANXA4, EMC10

Decreased expression (259):
EFEMP1, THBS4, ESCO2, DDX60, TGFB2, PSRC1, GPR83, GAMT, POC5, CCR5, ATP6V1G2, CA5B, SVOPL, ALG8, LAYN, FRMD4B, CDH4, DIO2, EXOSC1, PRELP, KCNA5, ERBIN, QDPR, CORO2B, MYRFL,
MTMR10, MED29, SEMA3E, PRDX6, RNF40, RTN4RL1, RNF43, DCST2, UCP2, SYNM, LYG2, DR1, TMEM60, ACVR1C, ETV1, BCAS1, TSPAN2, BMX, PDE11A, TRIL, TNFSF8, H2AC16, OR10G3, TIMP3, PGF,
CLEC12A, BIVM, UHRF2, MIDN, NUDCD1, NEURL1B, SCD, PPP4R4, SPP1, MRPL37, GPD1, IL33, FAM163A, PPP1R3A, PRSS37, RSRC1, MYO1G, RGS14, S1PR5, HPGD, TNFAIP6, SEPTIN9, ZNF827, GPRC5B, ARSI,
GOLT1A, ELOVL5, GHR, NEO1, DIPK1B, LUZP2, ZNF22, AADAT, NET1, DDAH1, CHI3L1, ZMYM4, TAF2, NR0B1, SYNCRIP, CARHSP1, RASGEF1A, HSD11B1, FSIP1, OTOGL, SV2C, BNIPL, CACNA1G, TRPC6, CRYBA1,
SPECC1, LOC728392, HEPHL1, MCOLN1, NAT10, CSN3, HECW1, FAM43A, PSMB5, GRIK3, CPM, CCNY, BRI3, RSPO3, MOB1A, STAC2, VEGFD, CA8, TRANK1, EXOSC7, OR4C3, PEG10, ADNP2, PYGM, ADA,
DIO3, TUBA8, CPOX, GRP, AKR1C3, RRS1, CAMK1G, IRF7, KCNN3, NR2F1, ARHGAP10, KIAA1217, SLC7A8, MAG, DACH2, OR56A5, ITGA1, FPR1, ATP2B4, TAOK3, GSTM5, MTPN, SALL3, CD68, SGCD,
ADAMTS1, WASHC1, S100A10, GPLD1, FAM174B, WNT2, KCNQ3, YLPM1, ZFPM1, RGR, IGFBP4, MORC2, LRR1, OCIAD1, NRP2, TOX3, CCL3L3, EPHX1, LYPD6, PIK3R3, PPP1R3C, OR52W1, OPALIN, NCAM2, APBA2,
ACAA1, SRP19, TSPAN12, NUTF2, NRCAM, TMEFF1, VASH2, TMEM215, GABRG1, ARMH1, WHRN, XPNPEP1, PLEKHB1, RASSF3, OLFML1, PHLPP1, PARM1, PRXL2A, FJX1, GFM1, SYNPR, TRNP1, SLC7A9, CA10, SMNDC1,
TPP2, ERCC3, GDF10, SLC27A2, FZD2, NOS1, WFS1, PPP1R14C, ARID5B, FAM217B, GFAP, PDZRN4, ACTA1, PENK, MAP3K19, VGF, DDX4, CYP4F12, CA4, UBE2D2, THBD, CAMKK1, MPEG1, ZCCHC3, WDR47,
HOXB6, PDE8A, PPM1B, CDK16, NR6A1, GLB1, BLNK, CCDC148, OR4A15, PLA2R1, PRKD2, CXCR1, PJVK, DCN, PDS5B, TESC, UBE2D3, ARRDC1, ZNF878, MAP2K5, NKIRAS1, NECAB3, DNAJC21, PDE6A, MAGEA11,
CCND2, OR13C8, PTPRZ1, CCN1, A1CF, ANO3, TINAG, PLPP4, GRIK5
